# S-Adenosyl-L-methionine (disulfate tosylate)_COLO 205

Organism: Homo sapiens
Source: Harmonizome dataset Tahoe Therapeutics Tahoe 100M Perturbation Atlas
Set type: drug perturbation
Association: gene-drug perturbation associations by differential expression of gene following drug perturbation
Measurement: gene expression by RNA-seq

S-Adenosyl-L-methionine (disulfate tosylate) perturbation in COLO 205 cell line (Tahoe Therapeutics)

Increased expression (100):
- HSPA5 (heat shock protein family A (Hsp70) member 5)
- TPT1 (tumor protein, translationally-controlled 1)
- LMO7 (LIM domain 7)
- C6orf132 (chromosome 6 open reading frame 132)
- ANXA2 (annexin A2)
- SQSTM1 (sequestosome 1)
- HSP90B1 (heat shock protein 90 beta family member 1)
- AREG (amphiregulin)
- PTMA (prothymosin alpha)
- GAPDH (glyceraldehyde-3-phosphate dehydrogenase)
- B2M (beta-2-microglobulin)
- ACTG1 (actin gamma 1)
- SMAD3 (SMAD family member 3)
- IFI6 (interferon alpha inducible protein 6)
- NFAT5 (nuclear factor of activated T cells 5)
- DNAJC3 (DnaJ heat shock protein family (Hsp40) member C3)
- CTNNA1 (catenin alpha 1)
- HLA-B (major histocompatibility complex, class I, B)
- HSP90AA1 (heat shock protein 90 alpha family class A member 1)
- GCLC (glutamate-cysteine ligase catalytic subunit)
- TM4SF19 (transmembrane 4 L six family member 19)
- LCN2 (lipocalin 2)
- EFNB2 (ephrin B2)
- PERP (p53 apoptosis effector related to PMP22)
- ITGA2 (integrin subunit alpha 2)
- HCN1 (hyperpolarization activated cyclic nucleotide gated potassium channel 1)
- RPL34 (ribosomal protein L34)
- SP100 (SP100 nuclear body protein)
- SDC4 (syndecan 4)
- RPL7L1 (ribosomal protein L7 like 1)
- IER3 (immediate early response 3)
- INTS6 (integrator complex subunit 6)
- CYP3A5 (cytochrome P450 family 3 subfamily A member 5)
- LAMA4 (laminin subunit alpha 4)
- ERN1 (endoplasmic reticulum to nucleus signaling 1)
- ASPH (aspartate beta-hydroxylase)
- XAF1 (XIAP associated factor 1)
- ZSWIM6 (zinc finger SWIM-type containing 6)
- RPL35A (ribosomal protein L35a)
- MAP7 (microtubule associated protein 7)
- HKDC1 (hexokinase domain containing 1)
- VCL (vinculin)
- SHB (SH2 domain containing adaptor protein B)
- MACF1 (microtubule actin crosslinking factor 1)
- ABLIM1 (actin binding LIM protein 1)
- STAU1 (staufen double-stranded RNA binding protein 1)
- PLA2G2A (phospholipase A2 group IIA)
- S100A10 (S100 calcium binding protein A10)
- PLSCR2 (phospholipid scramblase 2)
- HSP90AB1 (heat shock protein 90 alpha family class B member 1)
- CANX (calnexin)
- ANKRD10 (ankyrin repeat domain 10)
- PKM (pyruvate kinase M1/2)
- LAMB3 (laminin subunit beta 3)
- SLC38A2 (solute carrier family 38 member 2)
- YWHAB (tyrosine 3-monooxygenase/tryptophan 5-monooxygenase activation protein beta)
- RRBP1 (ribosome binding protein 1)
- LPP (LIM domain containing preferred translocation partner in lipoma)
- MAP4K4 (mitogen-activated protein kinase kinase kinase kinase 4)
- RNF213 (ring finger protein 213)
- EIF1 (eukaryotic translation initiation factor 1)
- ENO1 (enolase 1)
- NT5C3A (5'-nucleotidase, cytosolic IIIA)
- SLC38A1 (solute carrier family 38 member 1)
- KPNB1 (karyopherin subunit beta 1)
- FTL (ferritin light chain)
- RPS6 (ribosomal protein S6)
- HSPH1 (heat shock protein family H (Hsp110) member 1)
- KYNU (kynureninase)
- EPB41L1 (erythrocyte membrane protein band 4.1 like 1)
- SMURF2 (SMAD specific E3 ubiquitin protein ligase 2)
- MLPH (melanophilin)
- RPS8 (ribosomal protein S8)
- ABCC3 (ATP binding cassette subfamily C member 3)
- MT2A (metallothionein 2A)
- SIPA1L2 (signal induced proliferation associated 1 like 2)
- ARHGAP5 (Rho GTPase activating protein 5)
- GOLGB1 (golgin B1)
- DSG2 (desmoglein 2)
- VPS37B (VPS37B subunit of ESCRT-I)
- TM4SF1 (transmembrane 4 L six family member 1)
- LRRFIP1 (LRR binding FLII interacting protein 1)
- BCL2L1 (BCL2 like 1)
- TM9SF2 (transmembrane 9 superfamily member 2)
- PITPNC1 (phosphatidylinositol transfer protein cytoplasmic 1)
- MYH14 (myosin heavy chain 14)
- PGK1 (phosphoglycerate kinase 1)
- PDIA3 (protein disulfide isomerase family A member 3)
- CALR (calreticulin)
- MX2 (MX dynamin like GTPase 2)
- RPS24 (ribosomal protein S24)
- PUM1 (pumilio RNA binding family member 1)
- SEMA4B (semaphorin 4B)
- GFPT1 (glutamine--fructose-6-phosphate transaminase 1)
- KRT18 (keratin 18)
- AKAP13 (A-kinase anchoring protein 13)
- B4GALT5 (beta-1,4-galactosyltransferase 5)
- HM13 (histocompatibility minor 13)
- DIAPH1 (diaphanous related formin 1)
- IFIT3 (interferon induced protein with tetratricopeptide repeats 3)

Decreased expression (100):
- EPSTI1 (epithelial stromal interaction 1)
- MBNL2 (muscleblind like splicing regulator 2)
- CCNL1 (cyclin L1)
- NCKAP5 (NCK associated protein 5)
- MACC1 (MET transcriptional regulator MACC1)
- FOS (Fos proto-oncogene, AP-1 transcription factor subunit)
- NDRG1 (N-myc downstream regulated 1)
- UBR2 (ubiquitin protein ligase E3 component n-recognin 2)
- CHST11 (carbohydrate sulfotransferase 11)
- P4HA1 (prolyl 4-hydroxylase subunit alpha 1)
- ZBTB20 (zinc finger and BTB domain containing 20)
- RAB11FIP1 (RAB11 family interacting protein 1)
- PLSCR1 (phospholipid scramblase 1)
- RAD51B (RAD51 paralog B)
- TRIO (trio Rho guanine nucleotide exchange factor)
- GRK3 (G protein-coupled receptor kinase 3)
- ALPK1 (alpha kinase 1)
- SYNE2 (spectrin repeat containing nuclear envelope protein 2)
- BCLAF1 (BCL2 associated transcription factor 1)
- EGLN3 (egl-9 family hypoxia inducible factor 3)
- NEDD9 (neural precursor cell expressed, developmentally down-regulated 9)
- BTBD9 (BTB domain containing 9)
- SPATA13 (spermatogenesis associated 13)
- PTEN (phosphatase and tensin homolog)
- SCARB1 (scavenger receptor class B member 1)
- TRIM2 (tripartite motif containing 2)
- PCK1 (phosphoenolpyruvate carboxykinase 1)
- RALGAPA2 (Ral GTPase activating protein catalytic subunit alpha 2)
- SAMD12 (sterile alpha motif domain containing 12)
- MX1 (MX dynamin like GTPase 1)
- OCLN (occludin)
- MECOM (MDS1 and EVI1 complex locus)
- FOXP1 (forkhead box P1)
- SLC22A23 (solute carrier family 22 member 23)
- FOSL2 (FOS like 2, AP-1 transcription factor subunit)
- TMEM51 (transmembrane protein 51)
- CLDN4 (claudin 4)
- ATXN1 (ataxin 1)
- EPS8 (EGFR pathway substrate 8, signaling adaptor)
- MEIS2 (Meis homeobox 2)
- FUT8 (fucosyltransferase 8)
- VEGFA (vascular endothelial growth factor A)
- DHFR (dihydrofolate reductase)
- N4BP2L2 (NEDD4 binding protein 2 like 2)
- CLYBL (citramalyl-CoA lyase)
- AFF1 (ALF transcription elongation factor 1)
- ZKSCAN1 (zinc finger with KRAB and SCAN domains 1)
- GRAMD2B (GRAM domain containing 2B)
- CD46 (CD46 molecule)
- ARHGAP26 (Rho GTPase activating protein 26)
- TOP2A (DNA topoisomerase II alpha)
- PCCA (propionyl-CoA carboxylase subunit alpha)
- MBOAT2 (membrane bound glycerophospholipid O-acyltransferase 2)
- SORBS1 (sorbin and SH3 domain containing 1)
- PTBP3 (polypyrimidine tract binding protein 3)
- UBAC2 (UBA domain containing 2)
- KIF16B (kinesin family member 16B)
- LRBA (LPS responsive beige-like anchor protein)
- ARHGEF10L (Rho guanine nucleotide exchange factor 10 like)
- GPCPD1 (glycerophosphocholine phosphodiesterase 1)
- TPCN1 (two pore segment channel 1)
- CMPK1 (cytidine/uridine monophosphate kinase 1)
- DIAPH3 (diaphanous related formin 3)
- SPDYA (speedy/RINGO cell cycle regulator family member A)
- ZNRF3 (zinc and ring finger 3)
- TBL1XR1 (TBL1X/Y related 1)
- DDX60 (DExD/H-box helicase 60)
- PATJ (PATJ crumbs cell polarity complex component)
- MYO6 (myosin VI)
- FGGY (FGGY carbohydrate kinase domain containing)
- BABAM2 (BRISC and BRCA1 A complex member 2)
- STK24 (serine/threonine kinase 24)
- UTY (ubiquitously transcribed tetratricopeptide repeat containing, Y-linked)
- PRKCA (protein kinase C alpha)
- CREB3L2 (cAMP responsive element binding protein 3 like 2)
- ZNF292 (zinc finger protein 292)
- RBM26 (RNA binding motif protein 26)
- FTH1 (ferritin heavy chain 1)
- DNM2 (dynamin 2)
- RASGEF1B (RasGEF domain family member 1B)
- SYT1 (synaptotagmin 1)
- PPARGC1A (PPARG coactivator 1 alpha)
- ZMYND8 (zinc finger MYND-type containing 8)
- TMC5 (transmembrane channel like 5)
- KMT2E (lysine methyltransferase 2E (inactive))
- APLP2 (amyloid beta precursor like protein 2)
- ZFP36L1 (ZFP36 like 1 zinc finger CCCH-type)
- STK39 (serine/threonine kinase 39)
- MAP3K20 (mitogen-activated protein kinase kinase kinase 20)
- RBPJ (recombination signal binding protein for immunoglobulin kappa J region)
- ELF3 (E74 like ETS transcription factor 3)
- DYNC2I1 (dynein 2 intermediate chain 1)
- PTK2 (protein tyrosine kinase 2)
- SPATA6L (spermatogenesis associated 6 like)
- STIL (STIL centriolar assembly protein)
- EZR (ezrin)
- INPP4B (inositol polyphosphate-4-phosphatase type II B)
- RAPGEF5 (Rap guanine nucleotide exchange factor 5)
- SLC44A1 (solute carrier family 44 member 1)
- VMP1 (vacuole membrane protein 1)
